ADK
Homo sapiens, Harmonizome dataset LINCS L1000 CMAP CRISPR Knockout Consensus Signatures

adenosine kinase. This gene an enzyme which catalyzes the transfer of the gamma-phosphate from ATP to adenosine, thereby serving as a regulator of concentrations of both extracellular adenosine and intracellular adenine nucleotides. Adenosine has widespread effects on the cardiovascular, nervous, respiratory, and immune systems and inhibitors of the enzyme could play an important pharmacological role in increasing intravascular adenosine concentrations and acting as anti-inflammatory agents. Multiple transcript variants encoding different isoforms have been found for this gene. [provided by RefSeq, Jan 2011] (NCBI Entrez Gene Database, 132)

Link: https://ncbi.nlm.nih.gov/gene/132
Set type: gene perturbation
Association: gene-gene associations by differential expression of gene A following perturbation of gene B
Measurement: gene expression by L1000 assay

Increased expression (249):
SLPI, GNAS, SCGB2A1, DNAJA3, CHAC1, HSPB1, DHRS2, FGFR1, HOPX, KLK7, KLK5, KLK8, CRCT1, DMAC2L, MMP11, KRT1, CALML5, MNAT1, S100A7, KLK10, BBOX1, ESR1, KRT16, MSLN, PITX1,
CHI3L1, TNNT1, KRT5, LYPD1, KRT14, HS2ST1, CLEC2B, EMX2, SCGB1D2, FABP7, LAPTM4B, TM4SF1, TNNC1, PEG10, KRT23, TYRP1, NSG1, CHP1, SERPINB5, MRPS16, DOK5, FGG, BAALC, GJA1, PERP,
CEMIP, CHIC2, KRT7, PIGP, KRT10, MAGEA3, FOLR1, PRSS21, RANBP9, KRT17, INHBB, PITX3, SPINK5, EMP1, IFI44, MUC16, SPON1, MAGEA12, ZNF185, ALDH3B2, ATP5PF, SERPINA5, XIC, MECOM, BCHE,
ECM1, LIMS1, TACSTD2, CP, GABRP, SPRR1B, KLK6, FABP5, IFI27, BTG3, AMDHD2, PPL, SLC38A2, THBS2, KLK11, CALML3, HPGD, S100A2, GSTA4, ZNF750, DSP, TNFSF4, FABP4, AP1S2, ANXA1,
CSTB, DSG1, COL11A1, TGM1, AQP3, DKK1, NMU, SLURP1, LY6D, TMEM45A, APOA1, ARG1, S100A8, MAGEA1, CLIC5, SPRR2B, LDHA, SCGB2A2, TIMP3, TPM4, TMEM230, SERPINB8, EGFL6, APOBEC3A, SIX1,
LOX, MAGEA4, CFI, KRT2, PON3, ID3, RCN2, MORC4, COX6B1, ATP5F1C, SPRR1A, PEG3, TMPRSS4, NFATC3, MBOAT7, SLC6A14, MX2, CRABP2, FOXG1, EPYC, BEX3, SCEL, EMP2, KRT6A, HAL,
RPS6KA3, APOA2, APOC1, HAMP, PI3, STK10, ASS1, PDLIM1, MAP3K7CL, CST1, OSBPL3, KRT15, CEL, RAB5IF, IL10RB, SNX7, POSTN, UBE2E3, IL1RAP, CA3, ALG8, CD55, CD36, NR1D2, CXADR,
GLO1, SMPX, LRRC17, AKR1D1, PTH2R, ELOVL4, CASP8, ANOS1, SERPINB1, SLN, ATP6V0E1, ACSS3, OXTR, CMTM6, CCT5, NDUFB6, ARPC5, AHNAK2, CST6, MAGOH, MSX1, COMMD3, TMEM267, SSR4, PMP2,
CALB2, PSMA3, NFE2, KLHL41, PSMD10, AHSG, PPA1, E2F5, PECR, ANTXR1, MYL12A, PDGFRA, DONSON, RHOA, ADK, U2AF1, MYL12B, ORMDL2, GUSBP3, TSPAN6, ATP2B4, SPRY1, COL3A1, PGF, GAS2,
PNMA2, CX3CR1, HCRTR1, PCSK6, MYBPC1, ESM1, CTSD, ALPP, LORICRIN, NPM1, AGT, TRO, ID2, NNMT, SLC17A6, PTTG1IP, TNS3, PLAAT1, SSR3, COX5A, C4BPB, MREG, ACOT13, MUC5B

Decreased expression (248):
SFRP1, CYP1B1, ZBTB18, MAOA, GNA11, OLFM4, ALDH1A3, SPOCK1, FIS1, MYH11, TNC, NDRG1, CCL21, PCDH9, G0S2, IL7R, ADO, CCL19, CTBP2, SLC6A8, MMP12, TBX3, NKX3-1, RARRES1, IGFBP5,
DIXDC1, FUCA1, CSGALNACT1, EFNB2, THSD7A, CCND1, PTHLH, REG3A, METRN, GOLM1, CXCL13, GNAL, COL14A1, RGS5, TGM2, RAMP3, BLNK, RPS4Y1, LITAF, INSR, SETBP1, LEFTY1, CXCL5, KIAA0930, IPO13,
APOD, STOM, PARM1, IGFBP6, LSM5, MGP, PBX3, ENPP2, CD320, CYFIP2, NTRK2, TFF3, SORBS2, FBLN1, ZNF423, MAN1C1, PTPRD, AREG, EYA1, NTS, LPAR1, NLGN4X, CD44, MMP3, BASP1,
PRKCB, RTN1, SERINC5, TSPAN1, SLC4A4, PDE2A, ZBTB16, TFF1, GABARAPL1, CFD, SLC7A7, GSDME, MAP7, AKAP12, GLUL, CARMIL1, RAB20, GNA14, ACKR1, ZCCHC14, CAPG, PRPS2, TGFA, RABEP2, DIAPH2,
DEGS1, IRS2, GPR183, REG1B, SERPINE2, PRKCZ, TBL1XR1, TNS1, SIDT2, MAF, LTBP2, JCHAIN, RAB40B, RNF167, ANPEP, TPSAB1, FAAH, NUDT9, MFHAS1, TSPYL5, GLG1, TENT5C, GREM1, PFKFB3, ACOT7,
CTSZ, CCL5, GLB1L2, IGFBP2, GAL, C1orf115, CRYM, NGRN, MKNK2, AFF1, LONP1, MAP3K5, BSCL2, TOX3, NBL1, CD209, ATP8A1, MT1M, CXCL12, RCBTB2, NUDT11, VWF, MMP9, RBM15, RIN2,
ADCY1, RPS6KA2, GRK5, SFRP4, PLOD2, REG1A, IL2RG, MGLL, EFHD2, TNFAIP3, ADAMDEC1, NACC2, DKFZP586I1420, GALNT3, SYT1, SMS, SLC7A8, NANOG, TBC1D9, INTS1, CD38, DENND2D, GALNT7, NCAPD3, CYRIA,
TRPM4, STC1, HCRT, RNF144A, PIGZ, CRTC3, RBM47, NASP, ZNF12, GZMK, WIPI2, HEPH, BTK, OGA, EIF3B, CCL2, BRD1, QDPR, PCCA, LUC7L3, PPP1R1A, PTGER4, LCK, PMEPA1, PCSK5,
GPX2, NPY, TNFSF13, AKR7A3, FABP1, CD3E, VAMP1, TMPRSS2, CCL4, ELN, KLHL21, BIK, DGKD, NR2F2, CAV1, SLC3A1, HMGB3, DEPTOR, CLDN8, DPYSL4, HLA-DQA1, MSMB, CHRDL1, ABCA2, HIP1R,
DNASE1L3, TTC39A, P2RX5, NME3, MS4A1, KLK2, LDLRAP1, JARID2, MYB, TEK, KANK2, GTF3C1, ZEB2, IDH2, ACAT1, SORBS1, MCAM, FXYD2, FAM168B, DCLK1, NBPF10, GZMA, BIN1
